# BRD-K03063480_PF-477736_HT29_24_h_3.33_um

Organism: Homo sapiens
Source: Harmonizome dataset LINCS L1000 CMAP Signatures of Differentially Expressed Genes for Small Molecules
Set type: small molecule perturbation
Association: gene-small molecule associations by differential expression of gene following small molecule perturbation
Measurement: gene expression by L1000 assay

Increased expression (63):
- FADS2 (fatty acid desaturase 2)
- AREG (amphiregulin)
- UGDH (UDP-glucose 6-dehydrogenase)
- ASNS (asparagine synthetase (glutamine-hydrolyzing))
- STEAP1 (STEAP family member 1)
- EOLA1 (endothelium and lymphocyte associated ASCH domain 1)
- RARRES2 (retinoic acid receptor responder 2)
- GLUL (glutamate-ammonia ligase)
- NR4A3 (nuclear receptor subfamily 4 group A member 3)
- CDKN1A (cyclin dependent kinase inhibitor 1A)
- NPY1R (neuropeptide Y receptor Y1)
- SGCB (sarcoglycan beta)
- DHRS2 (dehydrogenase/reductase 2)
- USO1 (USO1 vesicle transport factor)
- MIR22HG (MIR22 host gene)
- SFRP4 (secreted frizzled related protein 4)
- OLFM1 (olfactomedin 1)
- RBP1 (retinol binding protein 1)
- ABHD6 (abhydrolase domain containing 6, acylglycerol lipase)
- RABAC1 (Rab acceptor 1)
- H2BC12 (H2B clustered histone 12)
- TNNT1 (troponin T1, slow skeletal type)
- BAMBI (BMP and activin membrane bound inhibitor)
- NUDT9 (nudix hydrolase 9)
- CDKN1C (cyclin dependent kinase inhibitor 1C)
- NKX2-2 (NK2 homeobox 2)
- ATF3 (activating transcription factor 3)
- KYNU (kynureninase)
- SERPINF1 (serpin family F member 1)
- MT1X (metallothionein 1X)
- ME1 (malic enzyme 1)
- MSL1 (MSL complex subunit 1)
- GULP1 (GULP PTB domain containing engulfment adaptor 1)
- GAS1 (growth arrest specific 1)
- LMO2 (LIM domain only 2)
- H2BC5 (H2B clustered histone 5)
- EOLA2 (endothelium and lymphocyte associated ASCH domain 2)
- SEMA3C (semaphorin 3C)
- UCHL1 (ubiquitin C-terminal hydrolase L1)
- ALCAM (activated leukocyte cell adhesion molecule)
- ELP1 (elongator acetyltransferase complex subunit 1)
- HLA-DQA1 (major histocompatibility complex, class II, DQ alpha 1)
- NTS (neurotensin)
- SLC7A5 (solute carrier family 7 member 5)
- AXIN1 (axin 1)
- NPTX2 (neuronal pentraxin 2)
- GAPDH (glyceraldehyde-3-phosphate dehydrogenase)
- PDLIM3 (PDZ and LIM domain 3)
- KIF14 (kinesin family member 14)
- METRN (meteorin, glial cell differentiation regulator)
- NR0B1 (nuclear receptor subfamily 0 group B member 1)
- CARS1 (cysteinyl-tRNA synthetase 1)
- ENPP1 (ectonucleotide pyrophosphatase/phosphodiesterase 1)
- PTN (pleiotrophin)
- RAP2A (RAP2A, member of RAS oncogene family)
- MAN1A1 (mannosidase alpha class 1A member 1)
- SGK1 (serum/glucocorticoid regulated kinase 1)
- RND3 (Rho family GTPase 3)
- FADS1 (fatty acid desaturase 1)
- FGL2 (fibrinogen like 2)
- 1060P11.3
- HSPA2 (heat shock protein family A (Hsp70) member 2)
- XIST (X inactive specific transcript)

Decreased expression (65):
AGTR1, AKR1C3, AKR7A2, AKR7A3, ANXA4, ARHGDIB, BTBD3, CBR3, CD24, CD93, CHEK1, COL1A1, COL1A2, COL6A1, COL6A3, DDX3Y, DEPP1, DMBT1, DOK5, DPP4, DSP, EAPP, EFNA1, FGFR3, FN1,
IGFBP7, JAG1, KAZN, KCTD12, KDM5D, KIF20A, KRT7, LAMA4, LOC100505650, LPL, MAOA, MCAM, MCM2, MCM5, MCM6, MGP, MSN, NFATC3, NREP, OGFOD3, PCNA, PLCB1, POSTN, PPP1R3C, RAB25,
RBPMS, RPS4Y1, SDC4, SFTPA2, SFTPB, SFTPC, SOX4, SST, TACSTD2, TM4SF1, TM4SF4, TMX4, TNFSF10, TYMS, ZNF395
